CPC006 SNU1040 6H-narciclasine-10.0
Homo sapiens, Enrichr library LINCS L1000 Chem Pert

Set type: genes differentially expressed after treatment with a drug or compound
Resource: https://clue.io/

Up-regulated or higher (121):
- USP6NL (USP6 N-terminal like)
- SYK (spleen associated tyrosine kinase)
- LSM14A (LSM14A mRNA processing body assembly factor)
- TERF2IP (TERF2 interacting protein)
- EMC7 (ER membrane protein complex subunit 7)
- HDAC6 (histone deacetylase 6)
- BAG4 (BAG cochaperone 4)
- GOLGA2 (golgin A2)
- LILRB3 (leukocyte immunoglobulin like receptor B3)
- ZNHIT1 (zinc finger HIT-type containing 1)
- LOXL3 (lysyl oxidase like 3)
- FDFT1 (farnesyl-diphosphate farnesyltransferase 1)
- G3BP1 (G3BP stress granule assembly factor 1)
- NOTCH1 (notch receptor 1)
- TAF4 (TATA-box binding protein associated factor 4)
- POLR1C (RNA polymerase I and III subunit C)
- HTR5A (5-hydroxytryptamine receptor 5A)
- PRCP (prolylcarboxypeptidase)
- BATF (basic leucine zipper ATF-like transcription factor)
- ZNRF4 (zinc and ring finger 4)
- CCL25 (C-C motif chemokine ligand 25)
- ARHGAP35 (Rho GTPase activating protein 35)
- HBB (hemoglobin subunit beta)
- BTN2A2 (butyrophilin subfamily 2 member A2)
- ZRSR2 (zinc finger CCCH-type, RNA binding motif and serine/arginine rich 2)
- LMCD1 (LIM and cysteine rich domains 1)
- ASAP2 (ArfGAP with SH3 domain, ankyrin repeat and PH domain 2)
- ECH1 (enoyl-CoA hydratase 1)
- ILK (integrin linked kinase)
- KIF20A (kinesin family member 20A)
- UBE2C (ubiquitin conjugating enzyme E2 C)
- ADAMTS7 (ADAM metallopeptidase with thrombospondin type 1 motif 7)
- CLN8 (CLN8 transmembrane ER and ERGIC protein)
- FZD3 (frizzled class receptor 3)
- CA14 (carbonic anhydrase 14)
- ZNF93 (zinc finger protein 93)
- PPIL2 (peptidylprolyl isomerase like 2)
- GGA2 (golgi associated, gamma adaptin ear containing, ARF binding protein 2)
- CA4 (carbonic anhydrase 4)
- EFCAB11 (EF-hand calcium binding domain 11)
- ATP11A (ATPase phospholipid transporting 11A)
- ATP6V0E1 (ATPase H+ transporting V0 subunit e1)
- C6orf62 (chromosome 6 open reading frame 62)
- RAC2 (Rac family small GTPase 2)
- UTP14A (UTP14A small subunit processome component)
- CPSF6 (cleavage and polyadenylation specific factor 6)
- FBLN1 (fibulin 1)
- DPYD (dihydropyrimidine dehydrogenase)
- NABP1 (nucleic acid binding protein 1)
- ANKRD17 (ankyrin repeat domain 17)
- APEH (acylaminoacyl-peptide hydrolase)
- EN1 (engrailed homeobox 1)
- MLX (MAX dimerization protein MLX)
- ATP6V1C1 (ATPase H+ transporting V1 subunit C1)
- NOS3 (nitric oxide synthase 3)
- FBXL12 (F-box and leucine rich repeat protein 12)
- EPB41L2 (erythrocyte membrane protein band 4.1 like 2)
- EIF1AX (eukaryotic translation initiation factor 1A X-linked)
- AP2S1 (adaptor related protein complex 2 subunit sigma 1)
- EZH2 (enhancer of zeste 2 polycomb repressive complex 2 subunit)
- ZNF839 (zinc finger protein 839)
- CCDC59 (coiled-coil domain containing 59)
- ARID5B (AT-rich interaction domain 5B)
- HNRNPAB (heterogeneous nuclear ribonucleoprotein A/B)
- CPT1A (carnitine palmitoyltransferase 1A)
- ATXN10 (ataxin 10)
- NALF1 (NALCN channel auxiliary factor 1)
- DDX31 (DEAD-box helicase 31)
- IGF2BP2 (insulin like growth factor 2 mRNA binding protein 2)
- PNP (purine nucleoside phosphorylase)
- UBQLN2 (ubiquilin 2)
- BAIAP2 (BAR/IMD domain containing adaptor protein 2)
- MPC2 (mitochondrial pyruvate carrier 2)
- PHKB (phosphorylase kinase regulatory subunit beta)
- C11orf71 (chromosome 11 open reading frame 71)
- AKR1B1 (aldo-keto reductase family 1 member B)
- CUL9 (cullin 9)
- ATP1A1 (ATPase Na+/K+ transporting subunit alpha 1)
- FAM149B1 (family with sequence similarity 149 member B1)
- RAD50 (RAD50 double strand break repair protein)
- ITGB1 (integrin subunit beta 1)
- UGCG (UDP-glucose ceramide glucosyltransferase)
- ZZEF1 (zinc finger ZZ-type and EF-hand domain containing 1)
- CD44 (CD44 molecule (IN blood group))
- ARHGAP33 (Rho GTPase activating protein 33)
- AQP1 (aquaporin 1 (Colton blood group))
- COPZ2 (coat protein complex I subunit zeta 2)
- NOX4 (NADPH oxidase 4)
- PKP3 (plakophilin 3)
- FGF6 (fibroblast growth factor 6)
- PAGR1 (PAXIP1 associated glutamate rich protein 1)
- CLDN7 (claudin 7)
- DHRS7 (dehydrogenase/reductase 7)
- ATP5F1D (ATP synthase F1 subunit delta)
- CCKBR (cholecystokinin B receptor)
- CD4 (CD4 molecule)
- RNF167 (ring finger protein 167)
- CTDP1 (CTD phosphatase 1)
- HOMER2 (homer scaffold protein 2)
- NPC1 (NPC intracellular cholesterol transporter 1)
- CCND2 (cyclin D2)
- CALU (calumenin)
- DMP1 (dentin matrix acidic phosphoprotein 1)
- XBP1 (X-box binding protein 1)
- EI24 (EI24 autophagy associated transmembrane protein)
- HNF4G (hepatocyte nuclear factor 4 gamma)
- AMDHD2 (amidohydrolase domain containing 2)
- CD3G (CD3 gamma subunit of T-cell receptor complex)
- FRY (FRY microtubule binding protein)
- EPAS1 (endothelial PAS domain protein 1)
- PAN2 (poly(A) specific ribonuclease subunit PAN2)
- DCAF11 (DDB1 and CUL4 associated factor 11)
- ANKRA2 (ankyrin repeat family A member 2)
- GPR107 (G protein-coupled receptor 107)
- TAF1A (TATA-box binding protein associated factor, RNA polymerase I subunit A)
- CBX3 (chromobox 3)
- ATXN2L (ataxin 2 like)
- LAMB4 (laminin subunit beta 4)
- ABCA5 (ATP binding cassette subfamily A member 5)
- BEX4 (brain expressed X-linked 4)
- ALDOC (aldolase, fructose-bisphosphate C)

Down-regulated or lower (84):
DTNB, HSPH1, ZXDC, CCNL2, GNAS, DNAH3, OGT, RNMT, LMF2, CD81, YRDC, NPBWR2, ABHD2, STAT5B, CASP3, CHD3, ACO2, ZNF586, BMP2K, KRT5, HBS1L, INO80B, HDLBP, DBR1, CRYZ,
RXYLT1, HFE, PMP22, NAV2, CAPZA1, BLOC1S1, CASP10, CD53, AKAP7, ZWINT, AKAP13, AMZ2, CASKIN2, MELK, GALK2, TMEM109, AP3S2, HLTF, CDC42EP1, GFPT1, BCAT2, CLN3, ATP2A2, CRY2, ELP5,
BMAL1, ZWILCH, AKAP10, DHRS2, COPB2, NPAS1, EPB41L2, CIB2, ASB4, ALDH6A1, ZXDB, RETREG2, ACTL7B, FN1, PPID, EML3, SINHCAF, OAS1, EXO5, RECK, CENPC, EPS8, GZMK, MRPL24, CENPN,
FH, USP14, PAK6, AMT, PIN1, ARHGAP25, CD55, DDX19A, DOCK6
